QRFPR knockdown 96h MCF7
Homo sapiens, Enrichr library L1000 Kinase and GPCR Perturbations

Set type: genes differentially expressed after knockdown, knockout, mutation or overexpression of the named gene
Resource: https://clue.io/

Up-regulated or higher (300):
AAGAB, ABCA6, ABCB11, ABHD18, ABHD4, ABL2, ACKR5, ACOT11, ADCY10, ADCY7, ADGRV1, ADRB2, AGPAT4, AHCTF1, AKAP8L, ALDH1L1, ALDH6A1, ALX4, AMELX, ANAPC2, ANKRD36BP2, AP2A2, APOE, AREL1, ARHGAP12,
ATP1B4, ATP6V1G2, AVPR1A, AVPR1B, BCAP29, BCO1, BICDL1, BPNT1, BRINP2, C11ORF48, C3orf36, CACNA1B, CADPS, CBFA2T3, CCDC144A, CCDC181, CCDC40, CCZ1B, CD300A, CDK7, CEBPZ, CEP290, CFAP43, CFAP46, CHPF,
CHRM3, CLDN16, CLN5, CLN8, CNOT4, CNTNAP3B, COL19A1, COL8A2, COMMD8, COPE, COX10, CRELD1, CYB5R3, CYLC2, CYTH1, DBR1, DCAF13, DDB1, DGKQ, DHRS7B, DHX29, DMXL2, DNAH2, DNAH9, DNAJC28,
DOC2A, DRD2, DRD3, DUSP4, E2F3, EN1, ENTREP1, EWSR1, EXOSC1, F2RL3, F9, FAM106A, FAM120A, FAM193A, FAM224A, FAM90A1, FGF1, FLAD1, FLJ11292, FLJ20712, FOXB1, FPR2, FRMPD1, FRYL, FSCN2,
GAK, GIT2, GJA9, GLRA3, GMIP, GNL3, GPR107, GPR85, GSPT1, GYG1, HDLBP, HEPH, HOXA6, HOXD12, HPS6, INSL5, IRGC, JADE1, JPH3, KATNIP, KCNA4, KCNE1, KCNG2, KCNJ13, KCNK2,
KCNK5, KCNV1, KIF25, KIN, KLF3-AS1, KLHDC10, KLHL21, KLK15, KMT2D, KNL1, KRTAP9-9, LIN7A, LINC00260, LOC100127886, LOC100130741, LOC400084, LOC647070, LOC730227, LRP5L, LUM, LY6G6E, LZTS1, MAGIX, MAMLD1, MAU2,
MBTD1, MCM3AP, MCTP1, MED18, MEIS3P1, METTL2B, MIA2, MLLT10, MLST8, MPV17, MRPL20, MRPS11, MRPS15, MTAP, MUC7, MYCNOS, MYH3, MYL4, MYO15A, NAA40, NAG18, NCKIPSD, NECAB3, NEK4, NEUROG2,
NFIC, NFS1, NME3, NOS3, NOTCH1, NPAS3, NPDC1, NPEPL1, NUCB2, NUDT6, OAZ2, OR2B6, PCDHA6, PCM1, PDCD5, PDPN, PDPR, PFDN6, PHC3, PHF21A, PI4KB, PICALM, PILRA, PIP4K2B, PKD2L2,
PLAAT3, PLAUR, PPARA, PPEF2, PPIB, PPP2R1B, PPP4R2, PPP4R4, PRDM4, PREB, PRMT8, PRPS1L1, PSMD9, PYCR3, QTMAN, RAD17, RAG1, RASSF4, RBX1, REPS1, RPL23A, RPL30, RPL32, RPL35A, RPL39,
RPL41, RPL7, RPS13, RPS15, RPS18, RPS23, RPS24, RSRC2, SCCPDH, SDR39U1, SEMA6A, SEPTIN4, SH3PXD2A, SIGLEC8, SIL1, SIRPB1, SLC19A4P, SLC24A1, SLC36A1, SLC38A10, SLC49A3, SLC6A6, SLC8B1, SMC5, SMIM14,
SMIM2, SNCA, SNRNP27, SNTG2, SNX1, SOD1, SP3P, SPP1, SRI, SSH1, ST8SIA1, STAMBPL1, STIP1, STMN3, STYXL1, SYNGR4, TAS2R10, TAS2R9, TCF12, TFB1M, TFR2, TMEM127, TMEM222, TMEM94, TP53BP1,
TRABD, TRAV8-3, TRPC6, TRPM6, TTC12, UCP1, UNC119, VAX2, VEZT, VGLL3, VPS53, WDR45B, WDR7, WNK1, XYLB, ZBTB48, ZBTB7A, ZNF157, ZNF234, ZNF302, ZNF33B, ZNF37BP, ZNF576, ZNF613, ZNF76

Down-regulated or lower (300):
FOXN3, TRIB2, EPO, CDK2, KIF11, FGF8, CDC6, MBOAT7, CCAR2, TIMELESS, DARS2, NEDD9, NUP85, KLF15, PSMC3IP, DNM1, SVIL, PTPRN, CUL4B, SRC, SARDH, MFSD6, TLX2, KIF15, TRIM24,
CHAF1A, FANCA, ARHGEF9, GLP2R, DGKI, RNH1, PLD1, SLC52A2, HTR1A, PHLDA1, NOL4, ZNF480, ATP6AP2, TMEM38B, PRKAB1, CACNG2, NECAB2, CENPO, CEP350, LPAR1, ILRUN, WWC3, PLAAT2, FOLH1, MEX3D,
ARHGEF3, RNF216, FEV, KSR1, PSG11, MIR600HG, RAD54B, ZBTB7B, KCNJ9, IFT22, GLE1, NCAPH2, WDR4, TMEM121, SPHK2, PSRC1, GNAT1, YWHAQ, ICAM5, HOXD9, CDH7, KLK8, DTX3, DPYSL4, TLX3,
BRSK2, ANP32A, MCM3AP-AS1, SYN1, RHOBTB2, DDX17, ITGAE, KLF17P1, BRD7P3, CTAGE9, ADRA1D, FOXA2, NXPH4, PPP2R5E, TLN2, VAMP7, CD6, RFC5, ACTR1B, MYBBP1A, PBOV1, PRX, SNTB2, AKAP5, USP21,
NUDT7, STK16, PRSS3, ATF6B, MAP2K4, CENPS, PHF7, ZFHX3, PTGES2, KIFC1, ZNF343, TUG1, EDAR, PCIF1, SERPING1, HYAL2, RGS3, DCTN4, EPHA1, NR2C1, CBFB, PAX2, RPP30, PLEKHM2, KCNC4,
LOC100507284, HS3ST3B1, C11orf16, AIRE, DEFB1, SSTR4, AQP2, LIN7B, EGLN1, WDR70, HSD3B1, STIM1, TMEM106C, DGCR5, GTF2A1, MVB12B, ZNF3, PPY2P, NT5DC2, APOBEC3G, AGK, MMP27, SPAG5, CNOT1, CNNM2,
H2AC15, PRRG4, PSPN, ST18, ASF1B, BRS3, ZFC3H1, SLC6A2, GNAL, NFE2L2, ODAD2, COA1, POLA2, NUP62CL, PRKACG, HLA-DOA, SLC2A9, SEPTIN11, OR10H3, SNHG32, CDCA3, GSTM4, PLAU, PVT1, HDAC3,
TLE5, PCYT1B, RHBDL1, E2F8, FZR1, DNAJC7, CEP250, FSTL4, YY2, SLC6A9, NACAD, DHX30, ARHGAP33, PLEKHG3, FADS2, WTAP, STMN4, GNAO1, RNF43, WNT16, TEX13B, CCKAR, CPNE7, KAT6A, ADCY3,
ARFRP1, LTA, ZBTB38, COL9A1, AGAP2, HOXD10, ADAM30, ETFB, ICOSLG, TMEM80, THRA, UBE3C, CTDSPL, SUMO2, FOXRED2, CAMK2A, CYP2D6, DNTT, HPS4, SLC52A1, ADD2, DGCR8, CDC25A, DSCC1, KNOP1,
MALT1, DHFR, MCMBP, PDAP1, PPIL6, PCSK2, KIF4A, TBC1D13, LRRC3, C1orf174, PPP2R3C, ZNF16, HEYL, RWDD2B, HOXC11, SIX5, DOHH, NOL9, GABRA4, RB1, POLR2D, MUC3A, KCNJ6, CDKL1, BFSP2,
YBX2, DUSP26, TBC1D31, PSMD7, TRAM2, MBD1, POLD1, CUTA, RBBP9, FBXO22, SHOX2, SOX14, MAST1, GPATCH4, DHRS7, ADGRF1, PLEKHG6, ADAP1, INTS7, SLC5A2, LTBP3, RUNDC3A, PPARD, CARM1, SPTBN2,
PACSIN3, CRACDL, YBX1, FOXH1, AKAP6, MBD3, DUSP3, ADGRB2, RCE1, FOSL1, GABRR2, ADAM22, FOXN1, POU3F3, PROP1, RNF126, GRK2, ABT1, PEX1, OR2S2, NEK2, ARHGEF15, TYMS, HMGA2, PDIA6
